Organism: Homo sapiens
Source: Enrichr library LINCS L1000 Chem Pert
Set type: genes differentially expressed after treatment with a drug or compound
Resource: https://clue.io/

Up-regulated or higher (155):
ABCB6, ABCG1, ACTA2, ADIRF, ALDH5A1, ALDH7A1, ANKRA2, AQP3, ATF3, ATP6V1E1, BAX, BCL6, BLCAP, BTG2, CA2, CADM1, CAMK2N1, CCND2, CCNG2, CD55, CD9, CDH3, CDKN1A, CEBPB, CES2,
CHIC2, CHMP1B, CIDEB, CLCA2, CLU, CSTA, CXADR, CXCL13, CXCL14, CYB5R1, DDB2, DGKA, DHRS7, DLK1, DRC9, DST, DUSP14, DUSP4, DUSP6, DYRK3, EDEM1, EFNA1, EPAS1, EPS8L2, EREG,
FAS, FDXR, FUCA1, FXYD3, GADD45A, GALE, GDF15, GPC1, GSN, HLA-A, HLA-B, HLA-C, HLA-F, HLA-G, HOMER3, HSPH1, IER5, IFI27, IFI44, IFI44L, IFI6, IFIH1, IFIT1, IFIT3, IFITM1,
IL1A, IL1B, IL6R, INPP1, IRF9, ISG15, ISG20, JAG1, KCNJ2, KRT14, KRT15, KRT17, KRT23, KRT5, KRT6A, KRT6B, KRT8, LRPAP1, LY75, MAF, MAFF, MCOLN1, MDM2, MICALL1, MME,
MX2, NT5E, P4HTM, PEG3, PER2, PERP, PHLDA3, PLAU, PLXNB2, PMAIP1, PTP4A1, PTPRE, RAB38, RALGDS, RAMP1, RETSAT, RFNG, RGCC, RIOK3, RPS27L, RSAD2, RUNX3, S100A2, SAT1, SCPEP1,
SDC1, SDC4, SELENOP, SERPINB2, SERPINB5, SESN1, SFN, SNAI2, SOX9, STAT1, STOM, TAP1, TENT5A, TFAP2A, TGFA, THBD, TIGAR, TIMP1, TKTL1, TNFSF10, TOB1, TP63, TRIM2, TRIM22, TRIM29,
VAV3, XPC, YBX3, ZMAT3, ZNF91

Down-regulated or lower (109):
- RTN3 (reticulon 3)
- LAMA4 (laminin subunit alpha 4)
- C7 (complement C7)
- GPC3 (glypican 3)
- KIF14 (kinesin family member 14)
- DLGAP5 (DLG associated protein 5)
- CEMIP (cell migration inducing hyaluronidase 1)
- ASPM (assembly factor for spindle microtubules)
- ITGBL1 (integrin subunit beta like 1)
- PAFAH1B3 (platelet activating factor acetylhydrolase 1b catalytic subunit 3)
- NME4 (NME/NM23 nucleoside diphosphate kinase 4)
- LSS (lanosterol synthase)
- FXYD5 (FXYD domain containing ion transport regulator 5)
- NR2F1 (nuclear receptor subfamily 2 group F member 1)
- CDKN3 (cyclin dependent kinase inhibitor 3)
- PMP2 (peripheral myelin protein 2)
- IGKV1-5 (immunoglobulin kappa variable 1-5)
- AURKA (aurora kinase A)
- SRP72 (signal recognition particle 72)
- EMP3 (epithelial membrane protein 3 (MAM blood group))
- ID4 (inhibitor of DNA binding 4)
- EPHB2 (EPH receptor B2)
- KIF23 (kinesin family member 23)
- STUB1 (STIP1 homology and U-box containing protein 1)
- HMMR (hyaluronan mediated motility receptor)
- CDCA3 (cell division cycle associated 3)
- COL5A1 (collagen type V alpha 1 chain)
- NCAPG (non-SMC condensin I complex subunit G)
- FABP7 (fatty acid binding protein 7)
- ABCC4 (ATP binding cassette subfamily C member 4 (PEL blood group))
- MATN2 (matrilin 2)
- CDH2 (cadherin 2)
- COL9A3 (collagen type IX alpha 3 chain)
- BUB1 (BUB1 mitotic checkpoint serine/threonine kinase)
- HNRNPA2B1 (heterogeneous nuclear ribonucleoprotein A2/B1)
- FHL1 (four and a half LIM domains 1)
- CENPE (centromere protein E)
- LCN2 (lipocalin 2)
- CYCS (cytochrome c, somatic)
- KIF4A (kinesin family member 4A)
- QPRT (quinolinate phosphoribosyltransferase)
- PLOD2 (procollagen-lysine,2-oxoglutarate 5-dioxygenase 2)
- IGFBP5 (insulin like growth factor binding protein 5)
- BIRC5 (baculoviral IAP repeat containing 5)
- TMPO (thymopoietin)
- SORD (sorbitol dehydrogenase)
- POLD2 (DNA polymerase delta 2, accessory subunit)
- NAMPT (nicotinamide phosphoribosyltransferase)
- UAP1 (UDP-N-acetylglucosamine pyrophosphorylase 1)
- UBE2C (ubiquitin conjugating enzyme E2 C)
- VCAN (versican)
- INSIG1 (insulin induced gene 1)
- PRKCA (protein kinase C alpha)
- TUBB (tubulin beta class I)
- CENPF (centromere protein F)
- KIF15 (kinesin family member 15)
- ADD3 (adducin 3)
- BEX1 (brain expressed X-linked 1)
- PRSS2 (serine protease 2)
- MAP1B (microtubule associated protein 1B)
- CCNA2 (cyclin A2)
- LEPR (leptin receptor)
- PCP4 (Purkinje cell protein 4)
- AMD1 (adenosylmethionine decarboxylase 1)
- TFF1 (trefoil factor 1)
- TGM2 (transglutaminase 2)
- CENPA (centromere protein A)
- PTGIS (prostaglandin I2 synthase)
- SPC25 (SPC25 component of NDC80 kinetochore complex)
- PSRC1 (proline and serine rich coiled-coil 1)
- PAICS (phosphoribosylaminoimidazole carboxylase and phosphoribosylaminoimidazolesuccinocarboxamide synthase)
- EIF5A (eukaryotic translation initiation factor 5A)
- MGLL (monoglyceride lipase)
- CKAP4 (cytoskeleton associated protein 4)
- NEFM (neurofilament medium chain)
- JCHAIN (joining chain of multimeric IgA and IgM)
- FAM171A1 (family with sequence similarity 171 member A1)
- LMNB1 (lamin B1)
- PFKP (phosphofructokinase, platelet)
- CCNF (cyclin F)
- TOP2A (DNA topoisomerase II alpha)
- TPM4 (tropomyosin 4)
- NAV3 (neuron navigator 3)
- SLIT2 (slit guidance ligand 2)
- PBK (PDZ binding kinase)
- AKAP12 (A-kinase anchoring protein 12)
- RHOBTB3 (Rho related BTB domain containing 3)
- GNPTAB (N-acetylglucosamine-1-phosphate transferase subunits alpha and beta)
- ME1 (malic enzyme 1)
- UBE2S (ubiquitin conjugating enzyme E2 S)
- YWHAE (tyrosine 3-monooxygenase/tryptophan 5-monooxygenase activation protein epsilon)
- CNN3 (calponin 3)
- KPNA2 (karyopherin subunit alpha 2)
- UCHL1 (ubiquitin C-terminal hydrolase L1)
- CCL2 (C-C motif chemokine ligand 2)
- NUSAP1 (nucleolar and spindle associated protein 1)
- VCAM1 (vascular cell adhesion molecule 1)
- ADAMTS1 (ADAM metallopeptidase with thrombospondin type 1 motif 1)
- GRB14 (growth factor receptor bound protein 14)
- HOMER2 (homer scaffold protein 2)
- MYC (MYC proto-oncogene, bHLH transcription factor)
- PRC1 (protein regulator of cytokinesis 1)
- NR2F2 (nuclear receptor subfamily 2 group F member 2)
- KIF11 (kinesin family member 11)
- CXCL12 (C-X-C motif chemokine ligand 12)
- MKI67 (marker of proliferation Ki-67)
- TPX2 (TPX2 microtubule nucleation factor)
- ANXA6 (annexin A6)
- PLK1 (polo like kinase 1)

Set: LJP005 HA1E 24H-mitoxantrone-0.37
